Set: LJP005 PC3 24H-NVP-BEZ235-3.33
Species: Homo sapiens
Database: Enrichr library LINCS L1000 Chem Pert
Set type: genes differentially expressed after treatment with a drug or compound
Resource: https://clue.io/

Up-regulated or higher (164):
AHNAK2, AMDHD2, AMOTL2, ANXA3, ANXA4, ARID5B, ATG14, ATP9A, CBLB, CCN2, CCNG2, CD200, CD55, CD59, CDK7, CDKN1A, CDKN1B, CDKN2A, CEACAM6, CIRBP, CREBL2, CRTAP, CTSA, CTSD, CYBRD1,
DDR1, DEPP1, DHRS3, DNAJB2, DSG2, DSP, DUSP4, EEF2, EFEMP2, EFNA1, EGFR, EIF4B, ELL2, ENPP2, ERBB2, ETHE1, FABP4, FAM50A, FUCA1, GADD45B, GAS6, GDPD5, GOLGB1, GPNMB, GPR137B,
GPX1, GPX3, GPX4, GSDMB, GSN, H2AC25, H2AC6, H2BC5, HBP1, HLA-DPA1, HS1BP3, IDS, IFI27, IFI6, IGBP1, IGFBP7, INPP4B, IRS2, JMJD1C, KLF5, KLF6, KLHL21, KLHL24, KRT19, KRT7,
LAMA3, LAMB2, LAMC2, LAMP2, LCN2, LEPROT, LETMD1, LXN, MAFF, MARCKS, MCAM, MFAP5, MGAT4B, MLPH, MSLN, MVP, MXRA7, MYL9, N4BP2L2, NEAT1, NET1, NEU1, NOP53, NPEPL1, NUPR1,
OLFM4, OPTN, OSBPL1A, PAPSS2, PAWR, PDLIM5, PDZK1IP1, PECAM1, PERP, PGGHG, PIK3IP1, PKIG, PLCB4, PLIN2, POLD4, POLR1D, PPL, PPP1R15A, PROM1, PRSS23, PTEN, PTGS2, RARRES1, RBKS, RIOK3,
RND3, RPS6KA2, RRAGC, RSRP1, RTN2, S100P, SERINC3, SEZ6L2, SFRP1, SGK1, SKAP2, SLC1A1, SLC25A6, SLC38A2, SNHG32, SOD2, SOX4, SPON2, SPSB3, SQSTM1, ST6GALNAC2, TBX3, TFPI, TFPI2, TGFB1I1,
TIMP2, TIMP3, TM4SF1, TMEM63A, TNFRSF14, TPP1, TSPAN31, TSPAN4, TUSC3, VAT1, WDR13, WDR45, YPEL5, ZNF91

Down-regulated or lower (154):
ACAT2, AK4, ALB, ALDH7A1, AMD1, ANP32A, ANP32E, ASF1A, ASF1B, ATAD2, AURKB, BAG2, BARD1, BHLHE40, BNIP3, BRCA1, CA12, CCNA1, CCNA2, CCNE2, CCNF, CDC25A, CDC45, CDC6, CDC7,
CDK1, CDK2, CENPU, CHEK1, CIT, CSRP2, CSTA, CXCL11, CYB5A, DBF4, DBI, DCXR, DDIT4, DHFR, DHRS2, DSCC1, DTL, E2F8, EGLN3, EMP2, ENO1, EREG, EXO1, EZH2, FABP1,
FADS1, FANCI, FASN, FEN1, FGFR3, FKBP14, GBP1, GINS1, GINS2, GINS3, GLIPR1, H2AX, HAT1, HK2, HSPA14, ICMT, IL13RA2, KIF18B, LEF1, LMNB1, LMNB2, LRP8, LRRC17, LTF, MAD2L1,
MARS1, MCAM, MCM10, MCM2, MCM3, MCM4, MCM5, MCM6, MELK, MKI67, MLLT11, MYBL1, MYBL2, MYCBP, NCAPH, NEIL3, NEMP1, NREP, OIP5, PAICS, PARP1, PBK, PDSS1, PGK1, PHGDH,
PIK3R1, PLAAT4, PLOD2, POLA2, POLR2D, POLR3K, PPP1R3C, PRIM1, PRPF4, PSAT1, RAD51, RAD51C, RAD54B, RFC3, RFC4, RFC5, RGS2, RRM2, S100A8, S100A9, SCD, SFN, SKP2, SLC16A3, SLC37A4,
SMC2, SNRPA1, SNRPF, SNRPG, SPC25, SPRR1A, STRA13, SUV39H1, SYNCRIP, TDO2, TF, TFDP1, TIMELESS, TK1, TMEM158, TMEM97, TMPO, TRIP13, TSEN2, TUBG1, TYMS, UCHL1, UCHL5, UNG, USP1,
USP7, VRK1, WIF1, WNT5A
